Organism: Homo sapiens
Source: Enrichr library LINCS L1000 Chem Pert
Set type: genes differentially expressed after treatment with a drug or compound
Resource: https://clue.io/

Up-regulated or higher (54):
- ACACA (acetyl-CoA carboxylase alpha)
- ACSL3 (acyl-CoA synthetase long chain family member 3)
- AKR1B10 (aldo-keto reductase family 1 member B10)
- AKR1C1 (aldo-keto reductase family 1 member C1)
- AKR1C2 (aldo-keto reductase family 1 member C2)
- ASNS (asparagine synthetase (glutamine-hydrolyzing))
- C5 (complement C5)
- CAST (calpastatin)
- CBS (cystathionine beta-synthase)
- COL9A2 (collagen type IX alpha 2 chain)
- CSGALNACT1 (chondroitin sulfate N-acetylgalactosaminyltransferase 1)
- DDIT4 (DNA damage inducible transcript 4)
- DENND2D (DENN domain containing 2D)
- EIF4EBP1 (eukaryotic translation initiation factor 4E binding protein 1)
- ENPP2 (ectonucleotide pyrophosphatase/phosphodiesterase 2)
- ERBB3 (erb-b2 receptor tyrosine kinase 3)
- GPX2 (glutathione peroxidase 2)
- HK1 (hexokinase 1)
- IGF1R (insulin like growth factor 1 receptor)
- IRS2 (insulin receptor substrate 2)
- KAZN (kazrin, periplakin interacting protein)
- KRT7 (keratin 7)
- LCN2 (lipocalin 2)
- MAP1B (microtubule associated protein 1B)
- MAST4 (microtubule associated serine/threonine kinase family member 4)
- ME1 (malic enzyme 1)
- MTHFD2 (methylenetetrahydrofolate dehydrogenase (NADP+ dependent) 2, methenyltetrahydrofolate cyclohydrolase)
- MYO10 (myosin X)
- NAV2 (neuron navigator 2)
- NEAT1 (nuclear paraspeckle assembly transcript 1)
- NR4A2 (nuclear receptor subfamily 4 group A member 2)
- NRIP1 (nuclear receptor interacting protein 1)
- PCK2 (phosphoenolpyruvate carboxykinase 2, mitochondrial)
- PHGDH (phosphoglycerate dehydrogenase)
- QKI (QKI, KH domain containing RNA binding)
- RAB38 (RAB38, member RAS oncogene family)
- RAB4A (RAB4A, member RAS oncogene family)
- RAP1GAP (RAP1 GTPase activating protein)
- RFX5 (regulatory factor X5)
- RGS1 (regulator of G protein signaling 1)
- S100P (S100 calcium binding protein P)
- SEMA6A (semaphorin 6A)
- SERPINA3 (serpin family A member 3)
- SH3BP4 (SH3 domain binding protein 4)
- SLC7A1 (solute carrier family 7 member 1)
- SLC7A11 (solute carrier family 7 member 11)
- SMARCA1 (SNF2 related chromatin remodeling ATPase 1)
- ST3GAL5 (ST3 beta-galactoside alpha-2,3-sialyltransferase 5)
- STK26 (serine/threonine kinase 26)
- TARBP1 (tRNA guanosine 2 -O-methyltransferase TARBP1)
- TGM2 (transglutaminase 2)
- THBD (thrombomodulin)
- TXNRD1 (thioredoxin reductase 1)
- VAT1 (vesicle amine transport 1)

Down-regulated or lower (41):
ADD3, ADM, BIRC5, CA12, CALB1, CASP7, CDC25A, CDCA4, CLU, DCN, GCH1, H4C3, HOPX, HSPA8, IGFBP2, KRT10, KRT14, LAMA3, LOC100505650, LSM5, LUM, MAGEA3, MAGEA6, MELK, MSX1,
NRN1, PGK1, RRM2, S100A2, SCG2, SERPINB5, SOX4, STK17A, SUB1, TFF1, TFF3, TIMM8B, TNFAIP6, TUBB2A, VRK1, VTCN1

Set: LJP006 HEPG2 24H-dasatinib-10
